EMC1
Homo sapiens, CM4AI KOLF21J CRISPRi Gene Perturbation Atlas, Harmonizome

Up-regulated genes (269):
GCOM1, ASMT, VSIG8, DCT, FERMT3, PLCB3, CLUL1, TMEM52B, CCM2L, SRL, TMEM184A, TLR8, TAFA3, MIXL1, CXCR6, NLRP14, KCNJ2, CLIC2, C1R, FANCD2, EMCN, ARHGAP30, COL7A1, CBLIF, BCL2L11,
CRYBA4, NPPC, SPMIP11, TCAP, ABCA4, MYLK2, GNG13, NME8, NR4A2, SLC9A3, PNMA6F, FAM25A, FNDC5, POU3F2, COL17A1, MAPK15, ODAPH, C8orf88, OR2A25, LY6S, GDPD4, SLC51B, CHAD, TF, AKAP14,
USP50, RXRG, FOXN4, CLEC18A, PISD, CX3CR1, VAV1, SAG, GREM2, GAPDHS, SLC30A2, CXCL1, PRSS54, SPACDR, CSMD3, VPS37D, RAG2, RASSF6, IL17D, UCN, SLC2A4RG, HOPX, SEMA3C, HLF, POLE2,
GLRA3, C19orf67, PTPRZ1, EXOC1L, DLGAP3, TRIM74, GRB10, ERI3, NME5, PCDHAC2, SELENOW, CXCL14, SLC9A2, OR9H1, MAGEA4, ZNF304, IMPG1, STYK1, CAGE1, PEAK3, ZNF518B, SMIM5, SHISA8, ARID4A, TEX52,
PGP, HKDC1, ABCG5, LY6G5C, ZNF597, TEX55, FCRLB, MGAM, CYP27B1, CARNS1, IFT57, C5orf15, PRSS3, FOXD1, SIM1, RTL9, HES2, SEPTIN12, MAP1LC3C, JOSD2, PLB1, KCNIP3, WNT3A, GUCY2D, H2BW2,
PROB1, GABRD, HEATR9, ISM2, OLFML1, AURKB, SUSD2, NOX3, KDM2A, RAC3, DLL3, H2BC12L, RNPS1, SANBR, CACNG2, TNFRSF13B, ABCC9, LMOD3, CTXND1, SSU72, ZNF835, NHLRC4, KLRB1, CFAP99, CLRN1,
IGSF23, CLIP3, TENT5D, RIT2, PRR4, FAM209B, AIPL1, ARHGAP25, SPC24, MAVS, CFAP119, GJA5, S100G, FAM78A, ASTL, CD22, PRR7, CYB561D1, SCARF2, RNASEL, IGFBP4, CDH10, EYA3, C17orf58, KLHL10,
ATP5MGL, GLT6D1, CHRM1, GFRA3, GCNT3, PALMD, NMBR, POPDC2, BRINP3, AKAP6, PADI2, RP1, ADAM20, SLC11A1, VASP, BHLHA15, SELENOT, CFP, NT5C1A, ZNF43, PABPC1L2B, CD276, B9D1, TMEM236, IRF8,
H4C13, ABCB11, SMIM23, SLC39A5, TP73, SDSL, ERCC3, DTX3L, GPR162, ALOX15, CBLN3, ZNF98, NPIPA7, SLC22A6, FOXG1, AMH, TTC24, KRABD2, ERVV-2, NYX, CAVIN2, TCF15, CD70, GPRC5A, PPIG,
KYNU, FBXO40, PRSS55, ZFP57, ADRA2A, SAPCD1, DEFB134, RNF25, MYOG, CLIC3, MYO1A, APOB, UGT1A10, CEBPB, CD80, MEI1, TGM4, TCN1, EPHX2, OR5AN1, PKD1L3, APOL2, GJA9, ALDH3A1, ACP1,
OR51M1, CTAG2, ZNF491, CLIC5, HMGN5, RAB19, RNF133, POU2AF1, SLC23A1, FAAH, CD34, ZNF619, PARD6A, KCNT2, BBS12, ENPP3, OOSP1, TOMM20L, VSTM2A
